Organism: Homo sapiens
Source: CM4AI KOLF21J CRISPRi Gene Perturbation Atlas, Harmonizome

Up-regulated genes (297):
ABCA8 ABCG4 ABO ABTB2 ACP7 ADAM10 ADAM33 ADAMTS4 ADAMTS9 ADCY4 ADGRA1 ADGRG1 AMIGO3 ANKRD30B APBB1IP APOH ARHGAP33 ARMCX6 ASB11 ASB13 ATP6V1G2 BCAS3 BHLHA15 BPIFC C11orf58
C1QL3 C1QTNF3 C20orf203 C3orf70 C4orf50 C6 C6orf163 CACNA1B CACNG2 CAPN9 CATSPER4 CCDC149 CCDC22 CCDC88A CD101 CD22 CD38 CD68 CDCP2 CELA2A CEP164 CFAP141 CHRNA10 CHST14 CILP2
CIROZ CLDN2 CLDN22 CLEC19A CLEC4C CLXN CMKLR2 CNGB1 CORO1C COX7A1 CRB1 CRYZL2P-SEC16B CSDC2 CST7 CT55 CTNNBIP1 CTRL DAPL1 DCK DCTN1 DDTL DDX53 DEFB131B DEGS2 DENND6B
DES DNAI7 DRD2 DTWD2 DYNAP EIF3CL ELFN2 ELMO1 ENDOU ENTPD5 EXOSC5 F2 FAM110A FAM222A FAM3D FAM43B FBXL2 FGF9 FHIP2B FIGNL2 FMO2 FOXD1 FOXP2 FRG2C FRMD1
FRS3 GARIN1A GCOM1 GIPC3 GIPR GJB5 GK3 GLOD5 GPR108 GRM6 GUCY2F H4C14 HAPLN2 HDAC10 HEMGN HES7 HGFAC HHEX HMBS HNF1A HRC HTD2 HTR1B HTRA3 HYAL1
ICAM5 IDI2 IL9R ISM2 IZUMO1 KCNG4 KLHL31 KLHL35 KLHL5 LAMB3 LAMB4 LAMP5 LANCL3 LCN10 LCN2 LDB1 LEAP2 LGALS14 LGR5 LHX1 LMOD3 LOXHD1 LRRC61 LTBP1 MAFA
MAMLD1 MB MC4R MECOM MMD2 MOBP MORC2 MTPAP MYBPC1 MYL5 MYL7 MYO1A MYOC NAGK NFE2 NIPAL4 NLRC3 NOC2L NOL6 NPAP1 NPIPA3 NPIPA6 NUBP2 OAS3 OAZ2
OOSP1 OR1L8 OR4D9 OR6X1 OXT PABPC1L2A PABPC3 PAQR9 PARP10 PBX4 PCDH19 PCDHA3 PCDHA6 PCDHB14 PCDHGC3 PCSK1 PENK PGLYRP2 PHACTR1 PHF19 PHF24 PI15 PLA2G5 PLCXD3 PLXDC1
PODN POLE3 POTEF PRDM12 PRELP PRPH PRRG2 PRRT4 PRSS38 PSD4 PTGDS PTGER3 PTGFR PTPRB PTRH2 RAB1A RAB31 RAB3GAP1 RAD51AP2 RAET1G RALGPS1 RAP1A RAP2C RASGRF1 RFPL2
RHCG RHOV RHOXF2 RIBC2 RIPPLY2 RNF112 RSPH14 RXFP1 S100G S1PR5 SART3 SELE SERPINI2 SETDB2 SFTA2 SKOR2 SLC16A9 SLC22A9 SLC2A2 SLC36A3 SLC6A11 SLC6A2 SLITRK3 SMIM36 SPATA22
SPATA31H1 SPG7 SRD5A1 SS18L2 STAB2 STRC SYCE1L SYNPO TAS1R1 TCN1 TCP11 TERB1 TEX46 TF TFEC THSD1 TIGD3 TINF2 TM6SF1 TMEM121 TMEM190 TMEM204 TMEM272 TMEM86B TMEM89
TMIGD3 TPSG1 TRPC4 TSPAN5 TTLL8 TUBA3D TYSND1 UPK1A UPK2 USP50 VASH2 VCX VWA3B WDR25 WFDC6 XKRX ZAR1L ZNF697 ZNF705A ZNF705D ZNF92 ZNF98

Silenced gene: ARL4A
